Organism: Homo sapiens
Source: Enrichr library Diabetes Perturbations GEO 2022
Set type: genes differentially expressed in disease samples or models against controls
Resource: https://appyters.maayanlab.cloud/#/Gene_Expression_T2D_Signatures

Up-regulated or higher (186):
AASDHPPT ABCD2 ACMSD ACOT1 ACOT4 ACTR6 ADGRF1 AFG2A ANKRD49 APOOL AQP8 ARHGAP6 ARID4A ARL5B ASPA ATP13A3 BET1 BRIX1 BROX CAAP1 CALN1 CAMK1D CARNMT1 CASP3 CCDC141
CCDC25 CHD7 CHKA CHMP1B CLCN3 CLPX CMC4 CNBP CREBZF CRY1 CSPP1 CTH CYP7A1 DCUN1D5 DDX17 DDX3X DEFB1 DESI2 DHRS9 DNAJC13 DPT EIF2S1 EIF2S2 EIF3M ELOVL3
ETNPPL EXPH5 FAM185A FEM1C FOXA3 FRS2 FTSJ3 GCA GGH GOT1 GRK5 GSTA4 GTF2E1 GTF2E2 GTPBP4 GTPBP8 HACL1 HNRNPH3 HSD17B13 HSD17B6 HSPD1 IMPDH2 INMT INSIG2 ITGA5
KANSL1 KRAS LEAP2 LONRF3 LOXL4 LTN1 LUC7L3 MAOA MAPRE1 MEIOB MITD1 MLYCD MME MPHOSPH10 MREG MZT1 NAA16 NAA30 NFIL3 NIPA2 NIPAL1 NMRK1 NOP56 NOP58 NPAS2
NQO1 NUDCD2 PAPSS1 PCGF6 PCYT1A PDCD10 PDK4 PEX7 PHC3 PHOSPHO2 PI4K2B PMVK PPARD PPP1R3B PPP1R3C PPP2R3C PPP2R5C PPWD1 PRIM1 PRLR PTEN PTER PTPN3 PURB QPCT
RAB18 RAD17 RBBP6 RCHY1 RETSAT RHEB RIDA RMDN2 RORC RPP30 RPP40 RPS6KA3 RSAD2 SAR1B SCOC SETDB2 SGK1 SLC25A17 SLC25A25 SLC3A1 SLC44A1 SMURF2 SNX6 SPC25 SPOPL
SRD5A2 SRSF5 SSH2 STYX SUGCT SUMO1 SYTL5 TARDBP TFAM TFF3 TFRC TGS1 THUMPD3 TIMM9 TMEM38B TMX3 TRDN TRIM13 TRMT5 TTC14 TTC23 TUBB2A TXNL4B TYW5 UBE2W
USP37 UTP18 VRK2 VTI1A WDR12 ZC3H15 ZDHHC2 ZDHHC20 ZFAND4 ZFP62 ZRANB2

Gene list: GSE110569 wt-vs-SREBP-1 Mm Chip Liver
Study: GSE110569
